Silenced gene: SLC26A11
Species: Homo sapiens
Database: CM4AI KOLF21J CRISPRi Gene Perturbation Atlas, Harmonizome

Up-regulated genes (276):
PABPC1L2B, AADACL3, SSTR4, PTK6, POF1B, TMEM225B, CAGE1, DYTN, TTLL2, PENK, BTBD18, SLC6A20, OR1B1, NR0B1, TRIM72, ENPP2, BLNK, RSBN1L, UBE2H, OR2AJ1, WDR33, CXCL16, HCRTR1, C1QTNF9, PPEF2,
C2orf92, PBK, TBC1D28, DHH, CLOCK, COL20A1, HIGD1C, C11orf16, HSF2BP, MANEAL, P2RY13, CSF3, CCDC152, DNAAF1, RAI1, MPL, CLEC4C, VWDE, COPRS, RANBP3L, TICAM1, IFITM10, TMEM61, MYO1C, RESP18,
CFHR5, CTSK, GNPTG, P2RY8, CAPZA2, GRM6, ACKR1, INPP5A, ZNF548, SPINT4, ARL14EPL, GPRASP3, PRTN3, TPBGL, POMK, SMKR1, TMEM100, CHIT1, PEAR1, GVQW3, APOC4, ZNF285, DEPP1, DOCK2, RTL5,
DGAT2L6, S100G, SMIM28, MARCHF6, DCAF10, S100A1, TFE3, ARHGAP36, OR3A1, FAM90A1, PABPC1, NT5DC4, CLDN5, PHF24, SLC44A4, CEACAM21, OVOL3, BTBD2, KIFC3, DYNC2LI1, INTS3, ASTL, TAFA2, ABCA6, ST7,
SLC32A1, REG1A, C1QTNF9B, MMP3, PNOC, ITIH6, BTNL8, EBI3, SLN, SLC51B, COL11A2, LGALS12, SHBG, C10orf105, ZSWIM5, NDST4, POLQ, DNTT, ZFP92, PRELP, NCDN, VWC2L, RABGEF1, HEATR5B, SIM2,
EMILIN1, LDHC, DUS3L, LY6H, LRRK1, RASL12, KHDC3L, ATOH8, ANO3, TTC9B, SELE, PPCDC, SERTM2, MINDY4B, MORN5, ADAMTS14, TGM6, CLDN14, MAGEB17, BTN2A2, ACOT1, PROC, GFM2, HAPSTR2, MICOS10-NBL1,
ZFP1, NUPR1, CFAP161, CLCNKB, ECM1, NPNT, ADORA3, GNAT2, OR11H4, ZCCHC12, CCL5, CYB5R3, ECD, TLR6, TMPRSS12, MAFF, TP53RK, PADI1, MAGED4, PPP3CB, TEX29, POU4F3, TRMT10C, APIP, SPHK1,
HCRTR2, NWD1, SLC10A2, SCRT2, AGXT2, SIGLEC6, ICA1, LOC122319696, HEBP2, G6PC1, GPT, EPHA5, FCER2, MYL4, DDX5, DIO1, ZNF225, RCSD1, AGTR1, ERVW-1, CCDC17, PTH1R, SLC26A9, SBSN, LY9,
KRT15, EPN3, KCNJ2, ZNF717, FRK, ANKRD55, TMPRSS4, SLC5A9, PDLIM4, CHTF8, PLP1, SHISA8, IL18R1, RPAP2, FAM177B, RBM23, FOSL1, C13orf42, CCDC92, TBPL2, SLA2, PLG, ATP6V0D2, CMPK2, NOL3,
MAMLD1, FGF10, CBLN3, MTFMT, WFDC6, PCDHGA1, SH3PXD2A, SUSD2, BDKRB2, ZNF843, MYLK2, IL16, SPIN2B, ANKRD40CL, DAW1, UBXN10, SERF1A, DDX41, GRP, CEP170, DQX1, RPL26, LIMS3, ITGAL, MYEOV,
FAM90A12, EXOC3L1, GLIS1, GGT5, ZNF501, TNFRSF17, IRF6, SP6, TRAPPC14, CALML6, LOC124900192, PCDHB10, MARCOL, KIF25, CDKAL1, CCER2, ZNF280B, SPOCK2, MAPK15, CYBB, CALML4, GJB1, SH2D1B, GOLGA6D, WT1,
ANKRD65
